# Cell-essential genes in KYSE-450

Organism: Homo sapiens
Source: BioGRID ORCS
Library: Avana (CRISPRn, knockout, Cas9)
Format: Pool, negative selection
Genes scored: 17670
Analysis: CERES
Hit criterion: Score.2 (FDR) < 0.05
Study: Meyers RM (2017), PMID 29083409

To identify gene hits at an FDR < 0.05, ORCS estimated FDRs for the CERES Avana dataset using customized gold-standard positive and negative sets of genes. The custom positive set included genes essential in at least 90% of cell lines in both the CERES Avana dataset (PMID:29083409) and the 10 lines included in Bertomeu et al. (PMID:29038160). The custom negative set included genes essential in zero cell lines from one of the two datasets and in <=10% of the other dataset.

Hits (2032):
SARS1, RAN, RPL12, POLR2L, TXNL4A, DPAGT1, ANKLE2, CDC123, KIF11, DYNLRB1, KPNB1, EIF2S1, BUB3, UTP4, SS18L2, AIRIM, DDX49, CHEK1, PSMD7, SNRNP200, RPL37, PSMB3, CHAF1B, PHF5A, CDK7,
SNRPD1, EEF2, FARSB, PSMA6, RPL23, MASTL, CDCA8, PCNA, CCT3, PSMD14, CDC45, POLR1C, TBC1D3C, ESPL1, RPL18, DHX37, DONSON, TRNT1, PSMA3, PDRG1, MYC, YARS1, RUVBL2, GINS2, POLR3A,
RPS11, DDB1, NARS1, TUBB, UTP15, PSMB5, NIP7, SF3A1, PAFAH1B1, MAK16, PPWD1, VCP, ETF1, POLR2J, POLR2I, PSMA1, SPC24, WDR82, EIF3A, AARS1, LTO1, SNRPB, RPS15A, NCBP2, RNGTT,
WEE1, FAU, RPS20, SMU1, RFC2, WDR18, BUD31, TRMT112, MMS22L, NEDD8, HNRNPK, SNRPF, RPL8, NEDD1, FBL, HAUS1, POLR2E, PSMB4, POLR2A, SOD1, EXOSC8, LRR1, THAP1, TARS1, WDR43,
TOP2A, DBR1, RUVBL1, INTS11, NCAPG, SNRPD2, LSM2, XAB2, NCAPD3, RPL4, LONP1, RPS29, RPL11, NELFB, DDX55, PRPF8, CDK1, RRM2, PLK1, URB1, RCC1, ATP6V1B2, PDCD11, CDC23, TRRAP,
PRPF19, RPL18A, POLR3H, POLR3K, PPP4C, TIMM10, NOP58, MED30, MARS2, SNAPC1, YARS2, GINS1, PELP1, SNW1, BRF2, CPSF1, ELL, MIS18A, PSMB6, GUK1, RPL27, MTBP, RPL19, BIRC5, CDC27,
AURKB, COPB1, ZMAT2, SSU72, TINF2, ATP2A2, CRCP, MRPL21, PSMA5, RPP21, CIAO3, SDE2, SNRPE, SNU13, PUF60, SF1, VPS25, SF3B4, RPL10A, ARL2, MED8, OSGEP, EIF5, UBL5, SEC13,
POLR1A, ISCU, RPS9, NOP16, CHERP, POLR3B, SAE1, WDR77, LYRM4, POLE, U2AF1, COPS5, DYNC1H1, SRSF2, AFG2B, RABGGTA, CPSF4, CHMP6, RRM1, RPS16, POP5, NUP93, INTS6, ZPR1, RPL14,
CDC20, EIF3CL, DDX10, TONSL, RFC3, DNAJC17, COPA, RBM25, RPLP2, TAMM41, TIMELESS, SF3A2, RACK1, XRCC6, NOP2, RPLP0, POLR2D, HNRNPH1, RPS13, ANAPC4, PSMA4, HSPA9, ATP6V0C, RPL7, ANAPC11,
DTL, CARS1, RPS6, PPP2R1A, COPS6, POLR2B, YJU2, EIF3G, SMC2, PRPF38A, PRPF31, CDC7, XPO1, BUD23, CCNA2, DHX33, SAP30BP, TSR1, SPOUT1, NUDT21, RSL24D1, NOP10, LSM8, ATP6V1G1, ATP6V1F,
PMPCA, RNPC3, CDC16, RAD21, EIF4A1, ARIH1, RPL3, SRBD1, MAD2L2, POLE2, MCM4, UBTF, BUB1B, ALG2, WDR74, RPL17, POLR2C, CCT4, RRP12, SRP54, TUBGCP2, XRN2, DDX54, GPN2, GEMIN5,
TRIAP1, GGPS1, LUC7L3, PRELID1, SNRNP35, NIFK, HAUS5, ATP1A1, MDN1, RPA1, TBCB, TUT1, DDX56, PWP2, RBM14, MTREX, SRP14, DHDDS, PLK4, NUS1, RPL32, SEC61A1, DHX8, INTS3, PSMA2,
PFDN2, SUPT5H, KARS1, MCM5, ALDOA, EIF3I, SFPQ, LETM1, UBE2M, IARS2, CIAO1, NOP56, NOC3L, MTOR, DYNC1I2, GTPBP4, EPRS1, CLNS1A, SNAPC5, PPP1R12A, PSMG4, USP5, CLP1, SPC25, SCAP,
ECT2, ATP6V0B, CDC5L, SF3B5, MARS1, POLR2G, RPL5, NFS1, RABGGTB, TBC1D3H, INTS9, NOL10, RBM22, TRAPPC3, NOL9, SRSF3, SSRP1, IMP3, SF3B3, SBDS, ALG11, CENPN, HARS1, HYOU1, PRMT5,
SF3B1, FNTB, IMP4, TUBG1, CCT2, UTP20, CSTF1, COPG1, COPB2, SUPT6H, CSE1L, USP36, SBNO1, KRR1, CSNK2B, NUP85, CDK9, THOC7, DHX15, MED11, U2AF2, CRNKL1, SRSF7, PRC1, CENPK,
RPS24, SNRPA1, GTF2B, EIF1AD, MCM7, CNOT3, ROMO1, WDR55, POLR2K, CFL1, CHMP2A, NUP133, IARS1, PSMA7, ERH, MCM6, EXOSC4, GRB2, HEATR1, ATP6V1A, RPL9, QARS1, SRFBP1, PAK1IP1, AK6,
TARS2, RPS25, RPL31, GTF2A2, PLRG1, BOP1, DDX41, NSF, SLC39A7, RPS19, XRCC3, GSPT1, CDT1, DCTN5, POLD3, EIF4A3, EIF3E, SYMPK, PRPF38B, BYSL, HNRNPC, IK, TTC27, RPA2, WDR12,
PRPF6, ELOB, GPN1, HSPE1, UBE2N, PES1, VARS1, NUF2, RAE1, RPL24, WDR1, FCF1, AFG2A, GAPDH, EIF2B2, KIN, PRIM1, ZNHIT2, EFTUD2, DAD1, POLR1H, TOMM22, RPS17, CFAP298, LSM6,
TMA16, TOE1, DUT, CTCF, ILF3, NAA15, NCAPH2, PSMD3, KRI1, RPAP2, PMPCB, WBP11, TOP3A, NAF1, SNRNP25, ECD, POLR1B, RSL1D1, SMC3, NHP2, MRPL33, ZMAT5, MAD2L1, CPSF2, NMD3,
RACGAP1, GARS1, PPAN, CHCHD4, MRTO4, PI4KA, EXOSC6, SLU7, UBA3, UFD1, CHAF1A, PCBP1, SNRNP70, TOMM40, EXOSC2, RRS1, ISY1, CPSF3, RPL7A, WDR5, OIP5, RPP40, CUL1, PFDN1, PGS1,
PHB2, MNAT1, CHMP4B, RPS27A, PABPC1, RBBP5, RPS8, INCENP, NOL12, H3C15, WARS1, PSMC3, TRAIP, WDR75, ACTL6A, CTDP1, PRMT1, RPL37A, CENPW, SHQ1, EP400, CENATAC, LSM7, RPAP1, SNRPC,
TXN, PPA1, SYS1, PHB1, MRPS21, CDIPT, ACTR8, DPH3, NCAPG2, KIF23, ABCE1, TAF6, ACTR1A, AURKA, GINS4, PSMD4, MIS18BP1, PIK3C3, NOC4L, SON, TTI1, ABCF1, TBCA, AQR, GTF3A,
WDHD1, NAPA, SPCS3, RPS3, CDAN1, GPN3, EIF2B3, TRAPPC4, CDC37, UPF1, UPF2, ELP6, FOXD4, ALG1, ELP3, POLR3F, BMS1, HSPA5, URI1, CLTC, TPT1, EIF3D, DHPS, TAF1C, MED4,
GTF2E1, PPP1R10, NRDE2, NOP14, EIF2B4, RBM8A, PAM16, PCBP2, LSM3, TAF5, DNM2, RPN1, RPAIN, COPS3, RPL26, EXOSC5, CNIH4, RBM19, PSMD6, RPS14, POLD1, HSPD1, NVL, SENP6, ANAPC2,
TAF7, RTCB, RPP14, DDX42, INTS7, MRPL43, ZNF830, KDM8, SASS6, PFDN6, PSMC5, RPL27A, ACTR2, ERCC2, EIF3B, DNM1L, ACTB, BRIX1, TANGO6, FBXO5, NACA, RPL15, ACTR10, YKT6, TBL3,
SNAPC2, EIF6, NOL6, NCBP1, USPL1, UBA2, EIF4E, CHD4, ORC6, NFYC, RPA3, RBMXL1, ZBTB11, GTF3C6, ARMC7, RPL13, TRAPPC8, ELP1, TRAPPC1, RPTOR, DDX18, NUP205, ALG14, PKM, HDAC3,
NDC80, SNRPG, HINFP, ILF2, NDOR1, MRPL57, IPO9, RBM39, TCP1, GEMIN6, CWC22, CAPZB, AARS2, DCTN6, TRAPPC11, NRF1, PCID2, SMG1, DARS1, LARS2, WDR3, RFC5, CCNH, EXOSC10, ZBTB35,
EARS2, TNPO3, HARS2, MRPS6, SYF2, DDOST, PRPF40A, XRN1, AHCTF1, GRWD1, RBBP4, UBR4, SF3B2, SUPT16H, UBE2L3, RPF1, MRPL4, NPLOC4, MTPAP, METTL14, RPP30, VPS28, SMC4, ZNHIT3, SRSF11,
RBBP8, SLC7A6OS, ELAC2, CIAO2B, BANF1, URM1, METTL16, RPS18, RRP1, SNRNP27, GNL2, RPS12, MMS19, SUPV3L1, RFT1, CDC40, SARS2, HYPK, GRPEL1, DMAP1, SACM1L, CENPA, CMTR1, PPP1R8, TTI2,
NAE1, MRPS23, SLC35A1, RANGAP1, ELP5, TSPYL5, GTF2E2, PSMD13, INTS1, UFM1, MRPL12, ARCN1, NXF1, WDR24, UBE2I, TOMM20, PSMB2, LSM4, RIOK1, PELO, DNAAF10, DNAJC11, SPRTN, ESF1, EEF1G,
COPS8, VMA22, FDXR, PSMD1, GTF2H4, H2BC11, POLR1E, RARS2, YRDC, RPS15, PSMG3, EBNA1BP2, TICRR, FARSA, FIS1, RPL35, ACTR6, TPI1, GNB1L, RAD51D, CDC6, POLR1F, NAT10, RPL38, TBCD,
ATP6V1E1, RPL23A, RPS28, VPS41, EXOSC7, STRAP, SCFD1, PRELID3B, RBBP6, TSEN54, EFL1, PYROXD1, MRPL10, CTNNBL1, UTP23, RPLP1, GINS3, RTTN, TBCC, CDCA5, CKAP5, RPS5, RNMT, RPS3A, PPP6C,
SUGP1, ZNF574, COG3, RTF2, NUP62, PRPF3, NOB1, MED6, TPX2, TIMM44, HSF1, MRPL15, MFAP1, SART3, ZC3H8, TLN1, IPO13, PMF1, SMG6, SRSF1, JAZF1, ENO1, TTC4, SAP18, KIF18A,
SNIP1, BORA, RPL34, SF3A3, PKMYT1, INTS5, ANAPC1, ATF4, MRPS11, CCNB1, RBM28, SNRPD3, DDX24, PSMC6, DDX47, MRPL34, RAD9A, SEH1L, CMPK1, VPS13D, SNAPC4, GPS1, MCM2, COPZ1, KRABD5,
PNKP, COPS4, GFM1, NAA50, PPP1R2, EEF1A1, TMEM258, HAUS4, TRAPPC5, PPP1R11, GMNN, PAXBP1, RPS23, IPO11, YEATS4, TP53RK, PHAX, PABPN1, MED17, RPL36, PWP1, HNRNPM, SRRM1, ANAPC5, CCT8,
EIF2B5, TARDBP, POLR2H, DDX51, EIF5A, NLE1, SNUPN, GNL3, SMARCB1, SMN2, PAF1, HNRNPL, CDC73, XRCC2, TUBGCP4, RNF168, VIRMA, UBA5, CHMP5, NOP9, PSMC1, HNRNPU, CDK11A, HSCB, RPS7,
SNAPC3, MPHOSPH10, RMP64, MRPS14, TCOF1, ZNF492, POLR3C, MYBBP1A, ATP5F1D, LTV1, WNK1, HJURP, TIPIN, MED18, ZNF559, NELFA, MCM3, MRPS24, POLA2, TP63, MRPL39, MRPS16, SLC39A10, POP1, METTL3,
INTS4, TOP1, CCDC174, AQP7, TUBGCP3, UTP3, DDX21, TELO2, NOL7, CDC42, MRPL38, LAMTOR3, PTPMT1, DDX23, STIL, NUTF2, CHORDC1, RNF8, RPF2, BRF1, ESS2, MRPS7, SFSWAP, RPL28, ZNF407,
GTF3C1, NUBP2, TPR, RBM17, MCMBP, THOC1, NAA25, NSA2, EIF2B1, RAD51C, TUBGCP5, GTF2A1, MAT2A, PNPT1, SLC35B1, PREB, SCD, RRN3, PPP1R7, MRPL49, CINP, SMG7, MRPL53, BCAR1, TWNK,
RAD51, BRD4, MRPL55, SRPRA, RAC1, CHMP3, MFN2, MYBL2, TMED2, METAP2, MRPS34, ST20-MTHFS, DIS3, AAMP, RPUSD4, GBF1, CCNK, HSPA14, PGAM1, MBTPS1, QRSL1, MAGOH, KTI12, EWSR1, CIAPIN1,
PSMD11, GTF2H1, PRPF4, MRPS35, IPO7, MRPL14, PTCD3, FXN, CEP131, CYCS, SMNDC1, CTU2, TEN1, POLR2F, CACTIN, ADAT2, INTS8, TMED7, NRBP1, NDUFAB1, MRPL13, SLC7A5, PDCD2, SNF8, THG1L,
DDX20, FARS2, VPS51, FTSJ3, PTPN23, CXXC1, CRKL, GET3, MRPS12, ARHGEF7, PRDM10, COPS2, GAR1, MRPS22, SMG5, FAM25G, CENPH, DDX11, DNAJC9, RPE, PRORP, VPS18, YJU2B, DSN1, RPN2,
SRP68, BANP, UTP11, ATP5ME, LSG1, PSMC2, ATP5F1E, OTOP1, KAT8, SRP72, PPIE, VARS2, UQCRH, KANSL3, MRPL20, LENG8, ARPC4, POLR3E, RPL6, TAF2, VEZT, PTPA, GGTLC2, SART1, PCF11,
STX5, ZNHIT6, CUL2, CHCHD1, MRPL18, NUDC, TFB2M, SRP9, THOC3, PSMD2, TRMT61A, GEMIN4, MRPS18B, DOHH, POLD2, MRPL2, TUBB8, TTK, XPO5, ATP5F1A, H2BC6, CENPE, AFG3L2, ZBTB17, CSTF3,
SPCS2, NOLC1, SGO1, SETDB1, SEC61G, HAMP, MED28, MEPCE, NUP214, NXT1, EIF3H, ADAT3, NSMCE1, GFER, SKIC8, SURF6, NUCLEOLIN, TAF10, NCAPD2, HLA-C, RPS2, CEBPZ, BUD13, RARS1, NOC2L,
DTYMK, NFYB, RIOK2, EFR3A, ANAPC15, EAF1, GTF3C2, TIMM9, ARPC3, DNLZ, ANKRD20A2P, RPL17-C18orf32, AKIRIN2, SSB, MIS12, STX18, GEMIN7, MRPL16, MRPL54, U2SURP, ZC3H18, DNAJC8, MAX, FGF10, PPP2R3C,
OR4F4, RRP15, RPL7L1, ATP5F1B, DIMT1, GTF2H2C, ATP6V1H, GOSR2, UFL1, CCDC59, ZNF236, CCDC86, FAM86B1, ORC5, POLRMT, TIMM13, LARS1, URB2, IFITM3, PSMD8, DICER1, VMA12, MRPS9, CDK2, PTPN11,
GATB, WDR46, WDR70, PSMB7, UQCRFS1, HAUS8, GLMN, TRMT5, MRPS10, PSMD12, CENPT, ARGLU1, MOCS3, MRPL41, DBF4, EIF3M, MRPL27, PLA2G10, ORC3, TFIP11, RRP7A, SPDL1, TFAM, THAP11, POLR3D,
MRPL45, EXOSC9, NMT1, ZW10, MED22, MRPS5, NOM1, EIF4G2, PXN, PDAP1, DHX29, KIF20A, GTF3C5, ACTG1, SOD2, ATP6V1D, NUP160, METAP1, NPAT, PPRC1, TERF2, DNAJA3, DDX6, EIF4B, TUBE1,
RBM42, MCM3AP, BAP1, UROD, UBA52, CEP43, BTAF1, KAT5, KLC2, AGAP6, SKP1, H2BC13, MRPL32, SETD1A, NAA20, VPS33A, C19orf53, THOC5, PPIL4, SKA3, ZCCHC9, RBM48, FMC1-LUC7L2, C9orf78, PPP2CA,
MED26, PRKRIP1, MVK, REV3L, TIMM23, POP7, KRTAP5-7, MED7, EEF1B2, ZNF254, MRPS18A, CNOT1, LEMD2, HSPE1-MOB4, UTP18, HMGCS1, TSG101, RBX1, ISG20L2, DAP3, EXOC4, ACTR5, H2BC14, CTR9, MRE11,
ANKRD49, NELFCD, TTF2, RPS19BP1, EMC7, ISCA2, HAPSTR1, RCC1L, NF2, NUP153, LAMTOR4, ATR, TPP2, PSMC4, EXOSC3, LSM11, NUBP1, CAP1, DOLK, EEF2KMT, SNAP23, MRPL23, DPH5, CHMP7, GTF2F2,
TTC1, DPH1, HEMK2, MORC2, RTRAF, MRPS25, SEM1, TAF1B, SSBP1, HMGN2, H3C13, MRPS2, ZNF511, NOPCHAP1, CWF19L2, GET1, EXOSC1, CRLS1, HGS, DYNLL1, NOTCH2NLA, SKP2, PYM1, NCAPH, COPE,
MTG2, MRPS27, SUPT4H1, NUP98, FNTA, ZNF207, GJA3, UBR5, TUBA1C, ICE2, XRCC5, AGAP5, GOLGA6A, TIMM29, ALG1L1P, NSMCE3, FAM50B, FAM32A, OSTC, INO80, NKAPD1, TAF8, MLST8, ZNG1B, USP37,
KDM2A, EIF4G1, VHL, DHX16, SEC16A, PDCD5, PPIL2, STRN, RPS27, CYC1, WSCD2, DCTN3, ORC1, SDAD1, VRK1, MRPL17, BRCA2, H2AX, UBAP1, EIF3F, ZNF317, TGS1, SLC25A26, NUP88, RRAGA,
MRPL35, IFITM2, PNN, EEF1E1, DDX27, HIRA, TSFM, RCL1, BCAS2, RPS21, NCKAP1, DDX59, BDP1, YBX1, ATP5PB, POT1, NDUFA2, AURKAIP1, COASY, PTBP1, YY1, DR1, LAMTOR2, MRPL24, COG2,
MRPS28, NAA35, EIF5B, GADD45GIP1, COX7C, TEX10, HAUS6, GTF2H3, PDCD6, MRGBP, RTF1, ELP2, CNOT2, ATRIP, ATP5MF, SNRNP48, CCT5, COG4, ZFC3H1, POTEG, PPARGC1B, TUBB4B, WDR7, ATP5MG, PDCD7,
CEP192, TRMT10C, NOL11, LCE1C, ANAPC10, RAD17, PHF12, ZWINT, RPL30, EIF1, LRRC37B, SLC25A3, MVD, MRPL37, SRSF10, PTCD1, HAUS3, ACIN1, DPH6, NUDCD3, PPAN-P2RY11, TSEN34, USP8, NSL1, PC,
FIP1L1, USP7, MRM2, GTF3C4, RPAP3, LSM5, COQ4, 729574, INS, PPA2, CMIP, MRPL3, ALYREF, PRRC2A, NPIPA1, AHCY, FAM133B, GLE1, ARRB1, GTF2H2, MRPL28, TEDC1, ADAR, TPRKB, VMP1,
WDR33, NME6, DNAJC19, UTP25, H2AC12, TRIP13, NDUFS5, TBCE, MRPL40, BCLAF1, EPN3, LSM10, TSEN2, NUP155, CUL3, COA7, NSUN4, GTF3C3, TMED8, RPL41, COX15, RNPS1, MZT1, ZNF676, ATP5F1C,
TRMT6, TICAM2, DDX46, ATP10B, METTL17, ANLN, STARD7, GOLGA8K, ERCC3, NPHS1, FEN1, RFC4, POP4, EXOC5, SLC25A28, GPHRA, TOPBP1, MRPL19, PTK2, NUP58, YAE1, PFDN5, KRT10, CCDC85B, POLR1G,
DCTN4, RPP38, LINC03124, NUP54, CHMP1A, YEATS2, ATP5PO, KNL1, PRKRA, RPL36AL, ZSCAN20, SNRNP40, LRPPRC, NOL8, MED29, MRPL46, NOP53, OR7D4, RHOA, RBAK-RBAKDN, TUBGCP6, PSMB1, RGPD6, RANBP2, RPRD1B,
NFRKB, CNN2, BRD2, ACTR3, UFSP2, RPSA, UQCRC2, AP2M1, DCTN2, NEMF, SKA1, CNOT9, DHX9, H2AC13, POU5F1B, DDX5, ACO2, TMEM132A, ZNF382, VPS37A, VPS72, STN1, MRPS31, POLG, RICTOR,
PPIA, PSD4, SF3B6, PSME1, LAMTOR1, OR4F21, KMT5A, SAP130, ZFP1, INTS2, GATC, MRPS26, CACNB3, TSLIG1, WDR25, OR7A17, CDK8, COX5A, TENT4B, OR2T3, ZNG1E, IGSF3, MAL, SPATA31A6, EPC2,
CSDE1, MED9, XPOT, SDHAF2, OR8D1, CRIPTO, CCDC137, HSPA13, ANAPC13, ETFB, ARFRP1, ILK, OR7A10, PPY, OR5K2, TSLIG3B, CCT6A, DLG1, MRPL44, GAK, WDR83, PPM1E, PALB2, EGLN2, GCN1,
MYO1H, SMC6, ZNF335, BUB1, H2AC20, YTHDC1, AP2S1, NDUFS1, CCDC51, KCMF1, SIN3A, MYH9, SDHD, ZNG1C, KIFC2, ERAL1, INTS14, SRP19, DNTTIP2, ZNF442, MARCHF5, HOXB13, COX5B, NDUFB4, CCNC,
NUP107, OR1E2, IWS1, NHLRC2, LIN9, MTG1, NDE1, RNF14, CMKLR1, VPS29, BCCIP, C1QBP, RPL13A, DRAP1, CPSF6, LRRC37A3, SYT1, MIOS, CDRT15P3, PGD, MED20, SDC1, OR10C1, EMC1, DDA1,
NDUFA6, ELOC, IYD, KIF14, DPH2, MCL1, CAND1, POLG2, CTC1, MTERF4, BTF3, CHTF8, HOXD13, TRUB2, RPP25L, SERBP1, PRODH, WDR36, MED21, SAMM50, ZCRB1, TIMCC, DNMT1, TXNL4B, NDUFAF3,
LIN52, CFAP20, OR1J1, ORC4, RPL29, NBEAL1, APC, RAD52, SMC5, CEP85, SDHC, EIF3J, CPNE7, BTF3L4, UBE2T, CTU1, ABT1, MKNK1, ZNF816-ZNF321P, PIK3R4, GABPA, SLC3A2, AASDHPPT, UBXN4, CFD,
TMX2, H3-3A, DGCR8, KATNB1, LENG1, PDE4DIP, NPM1, LSP1, ACTR1B, GSTT2B, ITGB7, MAD2L1BP, CCAR1, SLC25A10, CPAP, ATP5PF, NSD1, ZNF253, RNASEH2A, OPA1, MED27, VPS26A, OR6F1, SRRT, NDUFS8,
CADM4, RNF40, MRPS15, RRP9, TADA3, USP10, RANBP3, MRPS18C, BCAN, TMEM184A, RNF20, TIMM17A, DCAF4, HMGCR, RAC3, NDUFA11, LIN54, KRT18, ZNF593, ODR4, ACLY, EIF3L, TAF1A, RMI1, PSMG2,
UTP6, EMC3, CWC27, PCNT, FOXM1, MRPL36, RPUSD3, AAAS, INO80B, HOXC10, NUCB1, PARS2, VPS35, NRDC, E4F1, GALP, MRPL47, PIK3CA, PISD, RBFA, MRPL50, TEPSIN, RNF5, ZFP90, PPP4R2,
COL11A2, PFDN4, IDI2, FDPS, SRSF6, CTBP2, USP39, SREBF1, NDUFS2, DPY19L2, UBC, DEF8, ZNF763, BRD8, NUDT4, NDUFAF8, PET117, MIPEP, NUFIP1, ASB4, TUSC3, HNRNPF, PPIL1, NDUFB8, CSNK1A1,
ZNHIT1, ZNF506, TUBD1, STRIP1, GOLGA6L6, TAF12, NBPF3, ZFP69B, FASTKD5, NPB, H2AC14, H2BC10, SGF29, NEUROG3, GEMIN2, SMARCE1, CEP152, CAMLG, HS6ST1, ERCC4, DDX28, GON4L, FRG2, EP300, TMEM82,
TP53BP1, COA6, SRPRB, PPP1CA, DPF2, CYFIP1, RSRC2, KLF7, SSBP3, OR2T5, UCHL5, MRPL30, C1QTNF4, CCNL1, FAF2, BRK1, GTF2F1, TMCO6, MAU2, CDK5RAP2, CYP4F11, UBQLN4, TUBB3, DHX36, DRG1,
LST1, KRTAP10-9, INTS10, RPS10, CHGA, BAK1, UQCRQ, NUP43, KLHL11, WDR26, AATF, DDX19B, TNPO1, NDUFB7, KCTD10, PRPF18, PPP1CB, TXNRD1, OR4C6, LURAP1L, ZNF468, TFAP4, NUMA1, SNRPA, ZNF728,
OR2M3, EXOC3, CFLAR, LTBP3, KRTAP5-9, RIF1, TAF3, ZBTB7A, TRMT10A, PF4, TMED10, MRPL9, MST1, EDC4, OR2T4, IFT70A, ARID3A, CARS2, UBE2D3, MRPL51, SHLD1, VPS37C, PSG8, TUBA3D, TRIT1,
DARS2, PCYT1A, ZNF687, EIF2S2, EGFR, SEC63, MEX3A, TUBA1A, TMSB10, TWF1, HCRTR1, TOR2A, CYS1, MCRS1, PLEKHG3, RNASEH2C, ZNF284, DENR, GOLGA8N, NDUFA10, GMPPB, UNC45A, DDX39B, TIMM22, CENPC,
E2F6, OLFML3, FUBP1, INTS13, DXO, CYP2A13, DDX19A, KCNC3, RBM4, NDUFA8, ASPSCR1, CENPS, HROB, NDUFB6, CCND1, KANSL2, FAAP100, TM7SF2, ZMYND19, GMPS, MAP2K7, COX17, BCS1L, POLQ, DIDO1,
DDN, TUBB1, C11orf68, CHD8, H2BC4, TEDC2, CIT, ELOA3BP, NDUFA9, CLK2, NGDN, MTRNR2L8, AJUBA, TNNT2, CUL7, OR7G2, ABCB10, H2BC3, TMEM170B, OR1D2, KRTAP4-2, DTD2, XYLT2, VPS39, SEC62,
DDRGK1, EDAR, ARPC2, H2AC6, STXBP1, MRPL22, CCDC88B, PSMD9, DDX52, NDUFB3, HMGA1, MRPS30, PNISR, SLC4A5, TFDP1, NAGLU, METTL1, CCT7, OXA1L, GOLGA6L1, TRPM7, AJM1, DDX1, TRA2B, AGAP2,
PMVK, PRP4K, CCDC159, ZNF692, SLC39A5, SOS1, DSCR4

Cells: KYSE-450 (Cancer Cell Line)
Setup: Timecourse, 21 Days
Phenotype: cell proliferation
